Gene set: 2-CHLOROACETOPHENONE
Species: Homo sapiens
Database: Enrichr library LINCS L1000 Chem Pert Consensus Sigs
Set type: genes differentially expressed after treatment with a drug or compound
Resource: https://maayanlab.cloud/sigcom-lincs/#/Download

Up-regulated or higher (244):
HMOX1, LIF, SULT1A2, CES1, ELN, CAPN1, ELL2, AMDHD2, ANKRD12, RASGRP3, SFTPA2, NR4A2, ITGB1BP1, ETV6, IRF4, ITGBL1, TFPI2, BCHE, ADH5, SLC25A13, PSMA7, MSN, JADE2, MT1E, C9,
CASP2, ASS1, HDGFL3, CDK2AP2, AMACR, BID, FST, GMDS, JAG1, CCL18, SLC34A2, PGGHG, CBR3, BPIFA1, DMBT1, ATP6V1E1, DNMT3A, PPAN, FOXC1, HMG20B, FNDC3A, MYCN, CRABP1, MAGEC1, CYP4B1,
MCAM, SEL1L3, CYP1A1, KRT7, PAPSS2, PSMD10, MFSD12, HSPA6, HMGCS1, EGR1, RIN3, SLC38A10, MPHOSPH8, NFAT5, HOXA1, LONP2, FTO, HAS1, PFN2, MID1, PAGE1, IL6, FABP6, MAMLD1, STK10,
PTPRCAP, FHOD1, ADH1B, TXNDC15, LTBP3, FOLR1, SCN3A, AQP3, MED17, DMTF1, CALR, KRT17, NR3C1, COL2A1, RNF167, HOMER3, CAPN2, MRPS16, CCNB1, CDK6, GOLM1, ACTG2, SCGB1A1, RRAGD, SON,
MRPL57, HLA-DQA1, SLC26A2, MDM2, HGF, SIX2, PLIN1, COL9A3, CXCL8, IGLL1, SFTPB, NOTCH1, SLPI, OXCT1, SOX2, SACS, IRS2, SETD6, MIA, RRAD, UGT2B17, COMT, FOSB, CXCL2, DTX4,
GADD45B, TMC5, CCND2, MAGEA1, CHORDC1, JRKL, PPL, GLS, FOS, TUBGCP3, CDKN2A, SF3B2, HSPH1, SOX10, ADAT1, KAZN, ABCA3, FAH, PCOLCE2, TIAM1, SMCO4, IGHMBP2, S100A2, NDUFB2, HNRNPAB,
KCNS3, RNF125, GALNT12, ALDH1A3, NPIPB3, POP5, ODC1, CXCL1, FKBP11, NDUFS6, CCN3, HSPA8, SPDEF, SEC61B, AIM2, CRYAB, MCM2, ADAMTS1, FOXD1, CCNE2, ZBTB20, COMMD3, PER3, DDX10, BET1,
SLC20A1, CHMP4A, INSIG1, KDELR3, CHEK1, SORBS2, IL17RB, EXOSC8, WFDC2, FRZB, SLC17A9, SLC2A3, ADIPOQ, NOTCH2NLA, PCLAF, DIPK1A, DBN1, ARC, ACD, PLK1, SDF2L1, PCNA, CNOT4, SYBU, OLR1,
EFEMP1, TENT5A, RRM2, ARHGEF7, APOBEC3B, SHCBP1, CHRDL1, AKR1B1, HLA-DMA, BTG3, SLC22A1, WNT5B, PDZK1IP1, SNAPC1, MYO1B, RGS2, NUSAP1, LGALS3, ROPN1B, CDH19, DNAJB4, HERPUD1, TNC, RABEP2, PWP2,
POSTN, TBX2, SFTPD, SRSF7, SRPRB, GRWD1, LCN2, SMC1A, AKAP9, CASP7, CASP10, MUC1, CDC42EP3, TGFBI, CHMP6, SUSD5, HSPA1A, ST3GAL5, SPR

Down-regulated or lower (248):
ABCC5, ACAT1, ACSL1, ADAM28, ADAMDEC1, ADRB2, AKAP7, AKR7A2, AKT3, ALDH1A1, ALDH2, ANXA10, ANXA3, AOC1, APBB2, APH1A, APLP2, APOC1, AQP1, AREG, ARG2, ARHGAP29, ARHGEF3, ATG3, ATP7B,
BBOF1, BEX1, BLNK, BRD4, CA12, CA2, CAP2, CAPZA2, CCL5, CCNG2, CD4, CD93, CDH1, CDH11, CDH5, CDS1, CHN1, CILP, CLDND1, CLEC2B, CLIC3, CLU, COL15A1, COL1A1, COL1A2,
COL3A1, CPQ, CPVL, CRAT, CRK, CSF2RB, CST1, CST4, CTSB, CTSZ, CXCL10, CXCL11, CXCL14, CXCL9, DCAF10, DCAF6, DCN, DIO2, DLD, DLK1, DPYSL3, DSG3, DSP, ECHDC2, ECHDC3,
EGLN3, ELP1, EMX2, ENPP2, ENTPD3, ERMP1, ESR1, EVI2A, F2RL1, FBXO21, FBXO3, FILIP1L, FLT1, FYB1, GAMT, GATA3, GATM, GBP2, GCA, GIMAP6, GLUL, GNS, GPER1, GPM6A, GREB1,
GSTM3, HECA, HEPH, HLF, HNMT, HNRNPA0, HOPX, HOXA10, IARS2, ID1, IDH2, IFI27, IFT57, IGF2BP3, IGFBP5, IKZF1, IL1RN, IL32, IMPA2, INSR, IRF6, IRS1, KLK11, KLK6, KRT1,
KRT2, LAMP5, LGALS1, LMO2, LRRFIP1, LYPLA1, LYZ, MAOB, MAP3K5, MAP7, MARCKSL1, MARK4, MET, MOAP1, MTMR11, MTUS1, MYBPC1, MYO6, MYT1L, NEK2, NELL1, NLGN4X, NLRP2, NPAS2, NPTX2,
NPY, OLFM1, ORAI3, OXTR, PABPC4, PALLD, PCP4, PCSK6, PDGFD, PDGFRL, PDZD2, PEG3, PEX5, PFKM, PHACTR2, PHYH, PLBD1, PLCB1, PLD3, PLEKHA1, PLIN2, PLPP3, PLPPR4, PLXNC1, PODXL,
PPM1A, PRKAR2B, PRSS3, PTP4A1, R3HDM2, RAB40B, RAD23A, RAD23B, RBP1, RCAN2, RGS4, RGS5, RIDA, RIMS3, RNASE2, RNASET2, RNF11, RPL39L, RPS4Y1, RTN2, S100A8, S100P, SDC2, SEMA3C, SERPINA5,
SERPINB9, SERPINF1, SERPINI1, SH3GL3, SIRT3, SLC38A1, SLC39A14, SLC47A1, SLC7A5, SMPDL3A, SNAP25, SOD2, SOX9, SPAG16, SPAG4, SPON2, ST6GALNAC2, STAR, STMN2, SYT1, TBC1D9, TESC, TEX2, THEMIS2, TM9SF3,
TMEM176A, TMEM176B, TMEM204, TNFAIP6, TNFRSF21, TNFSF10, TNIP1, TNNT1, TOB1, TPD52L1, TRAPPC3, TRPS1, TSPAN5, TSPYL5, VCAM1, VLDLR, VNN1, VSNL1, VWF, WDTC1, WIF1, ZNF185, ZNF217
